Set: BA-04-IG64_0.01uM
Species: Homo sapiens
Database: Harmonizome dataset NIBR DRUG-seq U2OS MoA Box Gene Expression Profiles
Description: Dose=0.01uM, 2-{[1-(2-Mercapto-3-methyl-butyrylamino)-cyclopentanecarbonyl]-amino}-3-(4-pyrimidin-5-yl-phenyl)-propionic acid, Endothelin-Converting Enzyme (ECE) Inhibitors targeting ECE1, ECE2 (Novartis, 44334333)
Link: https://pubchem.ncbi.nlm.nih.gov/compound/44334333
Set type: drug perturbation
Association: gene-drug perturbation associations by differential expression of gene following drug perturbation
Measurement: gene expression by RNA-seq

Increased expression (3):
- LBHD1 (LBH domain containing 1)
- PPARGC1A (PPARG coactivator 1 alpha)
- ATOX1 (antioxidant 1 copper chaperone)

Decreased expression (15):
- TUBB6 (tubulin beta 6 class V)
- FAM120B (family with sequence similarity 120 member B)
- TTI1 (TELO2 interacting protein 1)
- RANGRF (RAN guanine nucleotide release factor)
- UXT (ubiquitously expressed prefoldin like chaperone)
- FLNC (filamin C)
- CHKA (choline kinase alpha)
- GATAD2B (GATA zinc finger domain containing 2B)
- TMEM271 (transmembrane protein 271)
- COQ8A (coenzyme Q8A)
- DPP9 (dipeptidyl peptidase 9)
- LRRC41 (leucine rich repeat containing 41)
- ZCCHC17 (zinc finger CCHC-type containing 17)
- CCNE1 (cyclin E1)
- SLC25A28 (solute carrier family 25 member 28)
